Organism: Homo sapiens
Source: Enrichr library LINCS L1000 Chem Pert
Set type: genes differentially expressed after treatment with a drug or compound
Resource: https://clue.io/

Up-regulated or higher (46):
H2AC6, RGS5, HOXB6, EPS8, FOXO4, SH3BGRL, APOD, HERPUD1, PIK3IP1, NEFL, CCNG2, ERBB3, QPRT, LOC728855, ESR1, MMP7, IFITM1, ATP9A, EXOSC4, SERPINB1, SELENOP, C1QA, SPSB3, SYT1, ABCC5,
C1QB, AQP3, SLC12A2, KIZ, SOX4, CFI, IGBP1, HBP1, BCAS3, H2BC8, IER5, TFPI, GOLGA8A, MT1X, PNRC1, KCNMA1, LPAR6, IFI27, HSD17B11, ZNF91, RPS11

Down-regulated or lower (28):
CA2 POLE2 CAVIN1 TSPYL5 GINS1 MELK DHCR24 EREG ZWINT SMCO4 ENO1 DNAJC9 MYBL2 GOLM1 TFRC ALDH3A2 DTL TUBB2A LMO4 CDC25A G0S2 CDC6 LRRC59 CYB561 LPL
ELAVL1 PPIF GINS2

Gene list: LJP006 MCF7 24H-ZSTK-474-0.37
